Organism: Homo sapiens
Source: KnockTF
Method: differential expression after knockdown or knockout of a transcription factor or cofactor; direction is not given

Most changed genes, in the source's order (500):
MUSTN1, COL25A1, LAMA2, MUC17, PRTG, ATP6V1G2, SULF2, ZNF704, LAMC2, CREB3L3, CHRFAM7A, GDPD4, ISM2, DPYSL5, BOLL, NRXN3, PI15, PAQR5, SLC47A1, LPAR6, ALDH3A2, DCC, KCNQ2, B3GAT1, DNAH12,
USH2A, MOG, CLU, MDFI, IHO1, TFAP2C, PLEK, CDH8, CACNA1C, MYO3A, LY75, ASB2, SIX3, SPDYA, DNAI3, FAM3B, SNAP91, HMGA2, PSD3, GCNT1, ZMYND15, AUTS2, SULF1, SIGLEC9, B3GALT5,
TBX15, SPON1, GCNT3, PHF21B, IPCEF1, PDE1A, F2RL1, RARRES1, EPB41L4A, GAS7, TACSTD2, SPATA22, IGFBP2, EPS8, TDRD10, LRRC19, PHEX, ZBTB20, IL6R, RNASE4, SLC6A12, CD160, SOX9, MAPK4, NPHP1,
WBP2NL, PCDHA2, SIGLEC6, LILRA6, MFAP2, CLSTN2, LILRB1, C1QL2, LRGUK, CCN6, RPL31P11, MUC20, CRHR1, SAG, DSC3, DTX1, GPR65, UNC80, PROM2, JCAD, ZHX2, RAET1K, CRIP3, KLK4, CCDC85A,
LOC100130950, ACSS3, HEG1, CHRNA3, SOX7, ALDH1L1, USH1C, FRY, ESR1, TGM5, DDX25, EFEMP1, DPP6, SYT8, ENKUR, ADAMTS12, PLEKHG4B, PCDH7, PGC, SELPLG, TBC1D3B, OPRM1, SACK1C, POU2F3, WNT9B,
EYS, RRAGD, MYBPC3, MAEL, NEFL, LFNG, LSP1, LEFTY2, ARHGAP10, RBFOX1, RAPGEF4, ZNF385B, ANKK1, PSG9, SRL, MAFB, CHI3L2, GEM, CTTNBP2, ABCC3, SLC4A4, NECAB2, TREM1, FAM171B, FREY1,
DTX3, OSGIN1, FZD10, MUC5B, BFSP1, SCARNA13, GALR2, ITIH4, H4C12, SLC16A10, VIPR1, SMO, SGCB, WDR72, PCSK1, FAM20C, LY6G5C, ANKRD44, HHIPL2, TYROBP, MAP1LC3A, ETS1, DNAH9, UACA, SVOPL,
NRG2, LRRN1, H2BC20P, USHBP1, NRP1, MX1, ELAVL3, PCDH10, SLC13A5, DNAAF8, COL16A1, MRGPRX2, AP1M2, IP6K3, ZFP28, UPP1, ZBTB32, HHAT, CHN2, ST6GAL2, MYH15, CCDC144BP, B3GALT2, MLLT3, MFAP3L,
TEDDM1, NRG1, SYS1-DBNDD2, GADD45B, VSTM2L, ELSPBP1, ITGB2, ITGAX, IRGM, ACSL5, N4BP2L1, MSR1, RASSF2, CALD1, PLXDC1, PRKACG, KMO, NEK10, GSDMA, TLR10, GPX2, NAALADL2, H1-0, ZNF469, AGXT,
PCOLCE2, PRUNE2, STC1, ART3, CD300C, GPR142, LMCD1, TNS3, CAPNS2, SAMD11, PRSS2, PLEKHA6, GJA5, FNTB, FGD3, FHL1, PDE6C, ITK, DNAH6, BCL11A, WDFY4, PALLD, DUSP26, ADAMTS18, PPP1R9A,
ALCAM, KCNH6, IGSF22, ARHGEF37, PRELP, FOXD4L5, PCDHA4, C10orf105, HP, ADRA2B, MPIG6B, CASC2, KRTAP10-10, TSPAN1, C1QTNF9B, PIWIL3, KCNN2, ADCY10, EPHA1, LY6D, PLA2G4C, ENOX1, MOGAT3, RRN3P2, CYP17A1,
TMTC2, LILRB4, FYB2, SMCR5, EPSTI1, GJC1, CACNB4, GPR155, VASH2, ABCG4, APOC2, RARRES2, PLXNA2, ADCY2, B4GALT6, DCLK1, PADI1, GPR174, ONECUT1, NSG2, ZIC4, KCNMB2, WFS1, FAM180A, SH3BP4,
FGF19, CD96, PRPS1L1, PYY, SPATA6, EFCAB5, ATP1A2, NEFM, SPARCL1, NKX2-6, KIF19, FLJ45079, CTSO, PDZD2, TRIM2, MIR17HG, CD48, BCL11B, CSGALNACT1, FANK1, AMOTL2, IGFBP3, CFP, HCK, GALNT3,
TEKTL1, RPPH1, SMN2, AK7, MPO, MSH4, MMP9, IMPG1, CGNL1, CELA3A, TMC2, CACNA2D1, SLC22A11, KCND3, LEP, KCNJ10, GAS1, GRIN2A, ARSI, MYT1L, PRSS45P, ZNF793, TMEM26, DIO2, GPR25,
TMEM176A, SLAMF7, BMP7, DNAI7, BHLHE23, HMCN1, FBLN7, AIM2, CCDC68, HIF3A, ACSM2B, CELSR1, SDK1, HEPACAM, AMBN, CCDC149, MUC12, CYP24A1, TMCC3, CHGB, PNPLA3, SGCG, ZNF831, SLC5A10, ZIC3,
VIT, LOC388942, CD44, DIO1, TNFRSF25, RNLS, PTAFR, SPINK4, C5AR1, ZFP91-CNTF, CCDC80, KRT17, SNHG3, RASGRF1, LIMCH1, FOSL2, SEMA5B, GNLY, CDH13, FNDC7, NR1I2, UNC5D, ENPP1, LRRC10B, LOC284798,
LHX2, SLC67A1-AS, ACTL6B, WFIKKN2, SIGLEC14, TBC1D26, ASB9, GBX1, NMRAL2P, DUSP8, LGALS7, NKG7, SMAD9, CPA4, JPH2, IFIT5, ABI3BP, OR7G2, PCLO, C16orf90, C2CD4C, ZNF570, DNAH17, UNC5B, GLOD5,
NLRP7, SOAT2, BTBD17, ZNF135, CD200R1L, PYY2, WFDC1, CYP19A1, CD200R1, TMEM169, KCNA3, KRTAP10-11, ZNF540, CPVL, IRX4, BASP1, CDH5, PTP4A1, P2RX2, KRTAP10-1, LILRB3, FBN3, LRRC25, PGBD3, CDCA7L,
CDH7, ZNF423, INPP4B, ENAM, CRP, ABCG5, PARVG, SRRM4, PADI3, IL22RA1, PHLDB2, SLC22A8, PLA2R1, STEAP2, PLPP3, GABRG1, MYOZ3, GLB1L3, ASPG, MUCL3, GP2, NLGN1, VAT1L, DNAJB7, STOX2,
CD34, SPSB4, SOX2, ZBTB7C, SCN10A, DLL1, KRT42P, H2BC9, SERPINE1, BATF, IFIT2, FAM43B, SHBG, OR13A1, TRIM10, DUSP6, BACE2, MRGPRF, SLC39A5, HAL, VRTN, GNAT2, AKAP13, TIPE2, PRODH

Perturbed factor: ERF (DataSet_02_34)
